# CPC013 ASC 24H-hy-10992-10.0

Organism: Homo sapiens
Source: Enrichr library LINCS L1000 Chem Pert
Set type: genes differentially expressed after treatment with a drug or compound
Resource: https://clue.io/

Up-regulated or higher (93):
GNB1 HESX1 GPC4 ELP3 CAPN10 DLGAP2 XK LDB1 CLCC1 ANK1 NRTN PDLIM2 RBCK1 CYB561 LOC100134713 BIN3-IT1 APEH FAM13B DDB2 CDH2 FAM53B LOX CDC45 ITGB5 AMN
PIM1 INPP5D CD7 CASP6 ANXA2P1 HAVCR1 CCNA2 PRP4K H2BC8 B4GALT1 ALOX5AP NR1H2 TCF20 MBNL1 LYRM1 ARID1A AGPAT1 PPP2R5D CALD1 NR0B1 ANAPC5 AURKA CAPN1 HBS1L BIN3
HCCS INHBE GAR1 CDK6 PRRC2C ANKRD2 GAD2 GREM2 PNKP PRR14 CLN5 CDC25B COX7A2 GCAT LLPH ADAM11 APRT PPT1 NRSN2 ATP6V0E1 ARID3B USP7 KAT8 GNAI2 ARHGEF18
GJD2 CCT6A AK2 CDC14B BAIAP2L2 PREPL ERG28 FXN GCM2 KRT84 C2CD2L TCF12 ADA RABL6 DTNA GYG2 IQCK ADCY3

Down-regulated or lower (88):
CLDN7, DTNA, RRP8, PCLAF, CLEC4M, CDC27, SMYD3, GHR, GABRR2, CDC40, BCLAF1, SPP1, KIR2DS5, SLC5A6, PPP1R7, ASGR2, INAVA, BRD4, NTRK2, SH3BP5, ARHGAP11A, POU4F3, SNHG32, OLFML2B, CDKN1B,
ANXA11, AP3D1, CALML5, PRKACA, EGFL6, ADCY2, RTL10, TRAPPC14, TMEM258, POP4, ARHGAP25, DCC, RFX5, ATXN10, SHC1, BRCA2, ITGB4, USP6NL, CDC20, EHMT1, GNA11, CBS, NOP14-AS1, AP1M2, APOC4,
CNN3, AIMP2, HMBS, FGF5, CABIN1, CRYZL1, EIF3M, H3C11, LAMA3, NRG1, APC, CSF2RA, TEDC2, C22orf31, CCL5, APBB2, TCP11L1, CENPC, CLTCL1, SSBP2, IGFBP1, ASH1L, BID, AVEN, FAM149B1,
APC2, ARF1, DRAM1, EML3, NUP133, CALR, GRN, ERAL1, CRB1, HFE, HTR5A, ADH5, PIGB
